Organism: Homo sapiens
Source: Harmonizome dataset CM4AI KOLF21J CRISPRi Gene Perturbation Atlas
Set type: gene perturbation
Association: gene-gene perturbation associations by differential expression of gene A following perturbation of gene B
Measurement: gene expression by RNA-seq

Increased expression (212):
TEX101, AKR7L, SLC26A1, TRH, MAGEA2, NCOR2, MBD3L3, PAX6, CEP295NL, FOLR3, FAM180A, SLC6A4, CSRP3, RHOXF2, RS1, PDILT, PLVAP, CADPS, TPBGL, GJA9, HRH1, RBM15, LRG1, OLFM4, GABRA4,
CLCN1, SP6, SLC22A9, IL18R1, BOLA2, PMCH, ALDH8A1, FGF5, RNASE6, MYO1G, JCHAIN, ZNF154, GFI1, SPRR1B, THRSP, TRPV5, NOTUM, PTGER4, NUDT18, HIPK4, OR5V1, BTBD16, TAF6L, FAM240C, VN1R1,
RSU1, DUSP8, OR2T8, FRG2C, FMOD, TBC1D32, SLC2A2, PAPOLB, CEMIP2, NECTIN4, CCDC9B, DAAM2-AS1, ADAMTSL4-AS2, LRRC8C-DT, IRF2-DT, ARMH2, JAML, TBXT, CCDC198, SMIM40, CYLC2, TMEM40, BDKRB2, STARD6, BLNK,
S100P, TLR1, F8A2, CDK2, LRIT3, CD79A, OLAH, LRRC72, GPR85, ASIC3, MYPN, C10orf53, MYL10, IMPG1, KHDC1L, PAF1, GATA4, ACE2, ABCB11, AXDND1, EBI3, THTPA, MUCL1, SHISA8, MUC17,
COMP, SLC22A24, THBD, COL6A5, IGF2, SPRED1, UTS2R, SKI, TTC9B, HHATL, SPATA31E1, GML, WFDC9, SLC6A17, SRRT, C16orf78, DPM1, APOC4, CAGE1, ITGB2, SLC4A1, ERVV-2, ACTN2, KLHDC1, TTC22,
ZNF835, GJC2, SRD5A2, GOLGA8K, GOLGA8N, MSMB, TYR, RBBP8NL, MORN5, HTR1D, FCRLB, SIGLEC15, SYNGR4, OTOP1, CTSF, CA5A, HSD11B1, ALDH3A1, MAP3K19, SYNE3, ANKRD30A, PRR15L, TBC1D21, ECM1, IER5L,
CALML5, DMTN, CPO, TTYH1, PAGE2B, FGF10, AQP1, GPRC5D, MMP12, ANGPTL3, PYGB, PADI1, MAGEA10, C11orf42, APOL3, STAB1, DNAH12, FNDC8, AKR1B15, CD22, BRDT, RAD51AP2, SLC14A1, SPZ1, FOXP2,
OSBPL6, GH2, CLDN5, IRX4, MRPL53, SCG2, TF, FAM9B, PLPP4, CCDC43, SLITRK3, CEP120, ERI2, SLC10A1, LAMP2, GGH, EIF2D, EIF2AK2, DOP1B, DHX33, PLAAT3, CD24, CUTC, GGPS1, MAP2,
TIMM44, XPA, SLC25A48, GABRB3, TMBIM6, ASB13, TMEM213, STX4, LPCAT1, LRRC4B, TMEM117, MATCAP1

Decreased expression (111):
- ABCC9 (ATP binding cassette subfamily C member 9)
- SLC28A2 (solute carrier family 28 member 2)
- CR2 (complement C3d receptor 2)
- OVOL1 (ovo like transcriptional repressor 1)
- GNRH1 (gonadotropin releasing hormone 1)
- HBZ (hemoglobin subunit zeta)
- PPM1K (protein phosphatase, Mg2+/Mn2+ dependent 1K)
- CFLAR (CASP8 and FADD like apoptosis regulator)
- SP2 (Sp2 transcription factor)
- NMUR1 (neuromedin U receptor 1)
- SHC4 (SHC adaptor protein 4)
- VEGFA (vascular endothelial growth factor A)
- DYNAP (dynactin associated protein)
- GTPBP10 (GTP binding protein 10)
- PRDM6 (PR/SET domain 6)
- MIS12 (MIS12 kinetochore complex component)
- EPS8 (EGFR pathway substrate 8, signaling adaptor)
- ADAMTSL2 (ADAMTS like 2)
- CA7 (carbonic anhydrase 7)
- HRH4 (histamine receptor H4)
- RPL41 (ribosomal protein L41)
- ARHGEF4 (Rho guanine nucleotide exchange factor 4)
- ARHGDIB (Rho GDP dissociation inhibitor beta)
- IZUMO4 (IZUMO family member 4)
- OR2B6 (olfactory receptor family 2 subfamily B member 6)
- OSGIN1 (oxidative stress induced growth inhibitor 1)
- IQCC (IQ motif containing C)
- RBM34 (RNA binding motif protein 34)
- PCDHA7 (protocadherin alpha 7)
- ASB12 (ankyrin repeat and SOCS box containing 12)
- OLFM3 (olfactomedin 3)
- MYCT1 (MYC target 1)
- SLC25A12 (solute carrier family 25 member 12)
- PIWIL3 (piwi like RNA-mediated gene silencing 3)
- TGM2 (transglutaminase 2)
- MMP3 (matrix metallopeptidase 3)
- CER1 (cerberus 1, DAN family BMP antagonist)
- ADARB1 (adenosine deaminase RNA specific B1)
- BTN3A3 (butyrophilin subfamily 3 member A3)
- FIMP1 (fertilization-influencing membrane protein 1)
- GLRB (glycine receptor beta)
- TPTE2 (transmembrane phosphoinositide 3-phosphatase and tensin homolog 2)
- TTLL13 (tubulin tyrosine ligase like 13)
- MINAR2 (membrane integral NOTCH2 associated receptor 2)
- BCL2L10 (BCL2 like 10)
- USF3 (upstream transcription factor family member 3)
- SMIM31 (small integral membrane protein 31)
- LOC122526780 (uncharacterized LOC122526780)
- TSPAN16 (tetraspanin 16)
- SLC22A2 (solute carrier family 22 member 2)
- CDC42EP1 (CDC42 effector protein 1)
- RGCC (regulator of cell cycle)
- PCDH12 (protocadherin 12)
- KISS1 (KiSS-1 metastasis suppressor)
- DAND5 (DAN domain BMP antagonist family member 5)
- SHOX (SHOX homeobox)
- MYC (MYC proto-oncogene, bHLH transcription factor)
- KRT8 (keratin 8)
- NPPA (natriuretic peptide A)
- SPC24 (SPC24 component of NDC80 kinetochore complex)
- HDAC9 (histone deacetylase 9)
- HSP90AA1 (heat shock protein 90 alpha family class A member 1)
- STK10 (serine/threonine kinase 10)
- NOX1 (NADPH oxidase 1)
- DOK7 (docking protein 7)
- IGSF23 (immunoglobulin superfamily member 23)
- SLC2A9 (solute carrier family 2 member 9)
- SERPINA5 (serpin family A member 5)
- C20orf202 (chromosome 20 open reading frame 202)
- HSD17B13 (hydroxysteroid 17-beta dehydrogenase 13)
- PCSK5 (proprotein convertase subtilisin/kexin type 5)
- ARHGEF33 (Rho guanine nucleotide exchange factor 33)
- PFDN6 (prefoldin subunit 6)
- KCNK13 (potassium two pore domain channel subfamily K member 13)
- PLRG1 (pleiotropic regulator 1)
- SAMD14 (sterile alpha motif domain containing 14)
- ARHGAP9 (Rho GTPase activating protein 9)
- DNAI2 (dynein axonemal intermediate chain 2)
- MSC (musculin)
- MAPK14 (mitogen-activated protein kinase 14)
- C13orf42 (chromosome 13 open reading frame 42)
- ZNF239 (zinc finger protein 239)
- GPC6 (glypican 6)
- MTFP1 (mitochondrial fission process 1)
- GPX4 (glutathione peroxidase 4)
- TPI1 (triosephosphate isomerase 1)
- SLC38A4 (solute carrier family 38 member 4)
- HSD11B2 (hydroxysteroid 11-beta dehydrogenase 2)
- NPTXR (neuronal pentraxin receptor)
- GFRA2 (GDNF family receptor alpha 2)
- ZNF148 (zinc finger protein 148)
- AGMAT (agmatinase (putative))
- THAP12 (THAP domain containing 12)
- ZCCHC18 (zinc finger CCHC-type containing 18)
- CREBRF (CREB3 regulatory factor)
- ATPAF2 (ATP synthase mitochondrial F1 complex assembly factor 2)
- ROBO2 (roundabout guidance receptor 2)
- DYNLRB1 (dynein light chain roadblock-type 1)
- PABPC1L2B (poly(A) binding protein cytoplasmic 1 like 2B)
- FAM81A (family with sequence similarity 81 member A)
- SPATA45 (spermatogenesis associated 45)
- GCHFR (GTP cyclohydrolase I feedback regulator)
- MTIF3 (mitochondrial translational initiation factor 3)
- DNAJA2 (DnaJ heat shock protein family (Hsp40) member A2)
- TUBA4B (tubulin alpha 4b)
- TLE1 (TLE family member 1, transcriptional corepressor)
- NUS1 (NUS1 dehydrodolichyl diphosphate synthase subunit)
- SLC4A11 (solute carrier family 4 member 11)
- ZNF70 (zinc finger protein 70)
- UBE2R2 (ubiquitin conjugating enzyme E2 R2)
- BKGD (beta-keto-L-gulonate decarboxylase)

Gene set: CDYL
chromodomain protein, Y-like. Chromodomain Y is a primate-specific Y-chromosomal gene family expressed exclusively in the testis and implicated in infertility. Although the Y-linked genes are testis-specific, this autosomal gene is ubiquitously expressed. The Y-linked genes arose by retrotransposition of an mRNA from this gene, followed by amplification of the retroposed gene. Proteins encoded by this gene superfamily possess a chromodomain, a motif implicated in chromatin binding and gene suppression, and a catalytic domain believed to be involved in histone acetylation. Multiple proteins are encoded by transcript variants of this gene. [provided by RefSeq, Jul 2008] (NCBI Entrez Gene Database, 9425)
